Silenced gene: SLC25A3
Species: Homo sapiens
Database: CM4AI KOLF21J CRISPRi Gene Perturbation Atlas, Harmonizome

Up-regulated genes (318):
ABCC9, ABRA, ACKR3, ACP4, ACSS1, ACTG1, ACTR3C, ADAM7, ADRA2B, ADRB2, AFMID, AKAP14, AKR1B15, ALDH3A1, ALX4, ANKRD30B, ANKS4B, AP3B1, APOBEC3G, APOC1, APOE, ARL11, ASB10, ASB5, ATP5MC3,
ATP6V1G2, B3GNT6, BBS12, BDH1, BMP3, BTG4, C11orf87, C16orf78, C17orf107, C17orf114, C22orf31, C3orf80, C6, CACNG2, CCDC83, CCNA1, CCR6, CCT4, CD24, CDK5R2, CDKN2B, CENPA, CFB, CHRNA1, CHRNG,
CIROP, CLEC2D, COPRS, COX14, COX15, COX8C, CRB1, CSAG3, CSMD3, CSNK1G3, CSNK2A3, CXCL2, CYP26B1, CYP4A22, CYP4F22, CYTH4, DAZAP1, DDN, DDX4, DDX53, DMP1, DMRTC1, DNLZ, DYNC2I1, EBF2,
EBPL, EDN1, EDN3, EEF1A1, EEF2, EFCAB9, ELFN2, ELOA2, EPHA3, EPN3, ESYT2, FAM178B, FAM209A, FAM86B2, FCRLB, FETUB, FGF13, FGF4, FGF6, FGF7, FRZB, FUT5, GABRA6, GALNT12, GALR2,
GCNT2, GDF5, GFRA3, GOLGA8T, GPR179, GRAPL, GSG1L2, GTF2H4, GTSF1, GYS2, H4C14, HADH, HAPLN2, HBG2, HCRTR1, HEMK1, HES2, HGD, HGF, HK3, HNF1A, HORMAD2, HSD11B1, HSPA8, HTR1B,
IFI35, IFNE, IL1R1, IL31RA, IL37, ISM2, ITGA10, ITGB4, KBTBD2, KCNK15, KCNN4, KCTD3, KIF19, KLHDC10, LAMP3, LBHD1, LCMT1, LHX6, LOC124905976, LRRC38, LRRC43, LRRC71, LRRC8B, LY6K, MACROD2,
MAD2L1, MAGED4, MANSC4, MEPE, MOG, MRPS12, MRPS21, MRS2, MSX2, MT1X, MT3, MTF2, MYH15, MYL7, NCAPG2, NDST3, NDUFA13, NDUFS3, NFU1, NNAT, NOP9, NPIPA8, NPIPB6, NT5C1B, NXPE2,
OCM, OLIG1, OPRK1, OR2A25, OR52A5, OR6B1, PAX7, PCDHB4, PCDHGA9, PCDHGB1, PDCL3, PDE1B, PDZRN4, PENK, PGA5, PGP, PHLPP2, PIH1D2, PKP1, PLA2G4D, PLCH2, PLIN4, PLXNA4, PMEPA1, PPBP,
PPFIA4, PPP2R2A, PPP2R2D, PRF1, PRG4, PRICKLE1, PROM1, PRR15L, PRR35, PRRT4, PRSS21, PTGER3, PTH2, RAG2, RANBP3, RAPSN, RBM44, RGPD4, RGS13, RGS9BP, RNASE6, RNF169, RNMT, RPAIN, RPL10,
RPL12, RPL13A, RPL18A, RPL19, RPL22, RPL23, RPL26, RPL3, RPL30, RPL31, RPL35, RPL39, RPL41, RPS12, RPS15A, RPS18, RPS2, RPS20, RPS3A, RPS8, RRP12, RSAD2, RSPO3, RUNX2, SASH3,
SCGB1A1, SCNN1D, SERF2, SFRP4, SH3GL3, SKIC8, SLC25A41, SLC27A4, SLC2A2, SLC2A4RG, SLC38A3, SLC46A1, SLC5A9, SLITRK1, SMIM26, SOX14, SP140L, SPATA31G1, SPINT4, ST6GALNAC2, STOML3, SYCP1, SYNE3, TAC1, TBX1,
TBX22, TEX101, TEX53, TG, THBD, TMCC3, TMEM229A, TMEM232, TMEM256, TMEM44, TMSB4X, TNFRSF19, TNFSF18, TNK2, TNNI1, TPH2, TRIM74, TRPV3, TRPV4, TSC1, TSPAN32, TTC16, TTC9B, TTLL13, TUB,
TUBB1, TUBB8, TXNRD2, TYR, UBE2U, UBXN10, UNC13C, VSX2, WDR64, WT1, XRN1, ZBED8, ZNF341, ZNF665, ZNF692, ZNF705G, ZNF892, ZPLD1
